DENND4B OE human GSE39999 sample 1563
Homo sapiens, Enrichr library Gene Perturbations from GEO

Study: GSE39999
Set type: genes differentially expressed after knockdown, knockout, mutation or overexpression of the named gene
Resource: http://www.ncbi.nlm.nih.gov/geo/

Up-regulated or higher (290):
AADACP1, ABCD3, ACSBG2, ACTC1, ADAMTSL5, ADH7, AGAP2-AS1, AHRR, ALDH1A3, ALMS1-IT1, ALX3, ANKRD2, ANLN, ANXA8, AQP11, AQP8, ARRDC4, AS3MT, ATXN7L3B, B4GALNT2, BAMBI, BDKRB1, BEX2, BIRC5, BOD1L2,
BUB1B, C7orf57, CA2, CALML5, CAMP, CCDC60, CCIN, CCL2, CCL27, CCL7, CCNA2, CCND2, CCNE2, CCR4, CDH18, CDK1, CEP55, CES1P1, CETP, CHIT1, CHRDL2, CLEC5A, CNIH3, CRABP2, CSNK1A1P1,
CST9L, CYP11A1, DACT1, DCAF16, DCSTAMP, DGKI, DHCR7, DLX3, DTX4, E2F8, EME1, ENC1, EPN2-IT1, EPS8, ERF, ETNK2, EYA2, FAM223B, FBLN7, FCGR1BP, FCHO2, FER1L5, FLJ16779, FLJ22184, FOXD4,
FOXI1, FOXM1, FURIN, FZD4, FZD6, G0S2, GABRE, GAGE8, GCM1, GCNT3, GHRH, GLI1, GML, GMPR, GNA14-AS1, GOT1L1, GPR137C, GRIN3B, GSC2, H2BC21, H4C10P, HAO2, HCP5B, HERC2P3, HJURP,
HOXA2, HS3ST2, IFNA16, IFNB1, IFNW1, IL17D, IL1RAP, IL20, INSIG1, ITGA10, KCNE5, KIAA1661, KIF14, KIF18A, KIF18B, KIRREL3-AS3, KREMEN2, KRT77, KRTAP3-1, LCP1, LDHAL6B, LEMD1, LHFPL6, LIMS3, LINC00293,
LINC00408, LINC00624, LINC00852, LINC00867, LINC00905, LINC01007, LINC01069, LINC01186, LINC01220, LINC01514, LINC02877, LOC100129917, LOC100131170, LOC100133920, LOC100287628, LOC100505478, LOC100505685, LOC100505729, LOC100506238, LOC100506418, LOC100506819, LOC100507028, LOC100507235, LOC100507507, LOC100507600,
LOC101927359, LOC101927769, LOC101927948, LOC101928443, LOC101929645, LOC101929662, LOC143188, LOC200830, LOC253044, LOC283516, LOC284570, LOC285300, LOC286189, LOC286367, LOC339760, LOC340017, LOC400568, LOC400927, LOC643549, LOC643923, LOC646482, LOC646588, LOC728084, LONRF3, LPL,
LRRC70, LTB4R2, MAGEE2, MALAT1, MAP3K14-AS1, MATCAP2, MC3R, MGC24103, MINDY4, MIR22HG, MRGPRX2, MS4A6E, MSMO1, MUC16, NCAPG, NCR3LG1, NDP, NECAB2, NEIL3, NEK2, NIPAL4, NLRP4, NLRP8, NTN4, OPTC,
OR2B3, OR7E24, PAMR1, PBK, PCDHGC5, PCLAF, PDGFD, PDILT, PDZD4, PDZRN4, PENK, PIRT, PKMYT1, PLA2G4A, PLAC8L1, PLCD4, PLSCR4, POU3F3, POU6F2, PPARG, PPP1R1B, PRC1, PRDM14, PRL, PROP1,
PSORS1C2, PTX3, RASGEF1C, RGSL1, RNF150, RNF182, RNF2, RNF24, RNF39, RRM2, RSPH10B, SACK1E, SACS, SCN4A, SGCA, SHCBP1, SHD, SLC10A2, SLC16A8, SLC22A9, SLC26A10P, SLC38A2, SLC5A3, SLC9A7, SLCO4C1,
SNTN, SPACA3, SPAG1, SPATA4, STC2, SYCP2L, TAS2R10, TBX15, TCL1B, TEK, TEX36, TGM4, TIAM1, TIGAR, TIMP3, TMEM132C, TMEM151A, TMPO-AS1, TNFRSF12A, TNNI3K, TOP2A, TPM4, TREML5P, TRIM40, TSTD2,
TTC16, TTC32, TUBB6, TUSC8, TYMS, UGT1A8, UHRF1, USP12, WNT7A, XAGE1B, ZBTB16, ZBTB7C-AS2, ZFP69B, ZMIZ1-AS1, ZNF804A

Down-regulated or lower (310):
A2M-AS1 ABCA6 ACAD11 ACP6 ACSM3 ADAM1A ADAMTS3 ADIPOQ AFG2A AIG1 AMDHD1 AMH ANGPTL4 ANP32A-IT1 APOBEC3A APOBEC3G ARIH2OS ARL17B AZU1 BBS10 BBS7 BCO1 BDH2 BST1 C11orf65
C5 CALHM6 CAPN3 CCDC170 CCL24 CD2 CD24 CD38 CD69 CEP83 CFAP46 CFI CFP CHL1-AS2 CHRM3-AS2 CHRNB4 CLEC4M CLSTN2-AS1 COL15A1 COL24A1 CXCL10 CXCL11 CXCL8 DBIL5P DCLRE1A
DENND4B DEPDC1B DISC1 DPP10-AS1 DPPA2 DPY19L2P3 DPY19L3 DUSP4 EFCAB7 EFHB EHHADH ELAC1 ELOA3P ELP4 ENDOU ENO1-AS1 ENTPD3-AS1 EPHX4 ERMAP FAM228B FBXO16 FGG FHIT FIGLA FIRRM
FLG FLJ12120 FLJ13744 FLJ31104 FLJ37201 FLJ45513 FOXD2 FRAT1 FRMPD1 GARIN2 GDPD1 GIMAP4 GIMAP6 GIMAP8 GLCE GPR171 GPR34 GPR55 GPR61 GPRASP2 GUSBP15 GZMA GZMH GZMM H2AC11
H3C8 HCG11 HENMT1 HERC2P9 HEXIM2 HOXC-AS3 HSPA2 HTATSF1P2 ID1 ID3 IFI27 IFI44L IFIT1 IFIT2 IFIT3 IFT70A IFT74 IGHG4 IGIP IL10 IL12B IL20RB IRAK1BP1 KCNJ6 KCNK5
KIF23 KISS1R KLRC4 KLRD1 L3HYPDH LAMA5 LINC00115 LINC00473 LINC00529 LINC00543 LINC00567 LINC00639 LINC00659 LINC00973 LINC01419 LINC01511 LINC01560 LINC01619 LINGO2 LOC100129112 LOC100129890 LOC100131541 LOC100131655 LOC100132077 LOC100132735
LOC100134445 LOC100286925 LOC100287877 LOC100289230 LOC100291393 LOC100505971 LOC100506325 LOC100506538 LOC100506847 LOC100506922 LOC100506958 LOC100506974 LOC100507153 LOC100507215 LOC100507265 LOC100507372 LOC100507486 LOC100507557 LOC100507642 LOC100508797 LOC100509139 LOC101927438 LOC101927641 LOC101927770 LOC101928201
LOC101929680 LOC102606465 LOC153684 LOC253573 LOC283856 LOC285178 LOC285889 LOC340085 LOC389765 LOC399884 LOC400590 LOC644656 LOC728903 LOC729218 LOC730101 LOXL1-AS1 LRTOMT LVRN LXN LYRM9 MAB21L1 MAGEA12 MANSC1 MAP1LC3C METTL18
METTL21A MIR155HG MMP1 MOCOS MT1M MX1 MX2 NBPF8 NKG7 NMRK1 NRAV NUDT12 NUDT16L2P NUDT6 OMA1 OR51J1 PCAT7 PJVK PLA2G2F PLCZ1 PLEKHA7 PLEKHG4 PLGLA PLGLB1 PPFIA4
PRELID3A PRIMPOL PRSS22 PTGR2 PWAR5 PYY2 RAD51L3-RFFL RAD9B RBM14-RBM4 RBM24 RBM26-AS1 RFPL3 RHPN2 RMND1 RSAD2 S100G SKAP1 SLAIN1 SLC10A4 SLC16A10 SLC16A4 SLC18A3 SLC25A48 SLC2A2 SLC30A10
SLC35E2A SLC9B1 SLITRK5 SLX4IP SMG1P1 SMKR1 SND1-IT1 SNHG5 SNORA21 SNORA28 SOS1-IT1 SP3P SPA17 SPATC1L SSBP2 STAT4 SUPT3H TAF13 TBC1D19 TBC1D32 TCP11 TDRKH TENT5D TIGD1 TLR5
TMEFF1 TMEM116 TMEM266 TMEM71 TMLHE-AS1 TMOD2 TOB1-AS1 TRIM73 TSGA10 TTC9C TXLNGY UCN UNC5CL USP27X-DT USP46-DT USP51 USP9Y WBP2NL ZFAND4 ZNF112 ZNF177 ZNF180 ZNF230 ZNF347 ZNF404
ZNF415 ZNF432 ZNF441 ZNF442 ZNF610 ZNF670 ZNF785 ZNF846 ZNF92 ZXDB
